Methylprednisolone succinate_AsPC-1
Homo sapiens, Harmonizome dataset Tahoe Therapeutics Tahoe 100M Perturbation Atlas

Methylprednisolone succinate perturbation in AsPC-1 cell line (Tahoe Therapeutics)

Set type: drug perturbation
Association: gene-drug perturbation associations by differential expression of gene following drug perturbation
Measurement: gene expression by RNA-seq

Increased expression (100):
- BAIAP2L1 (BAR/IMD domain containing adaptor protein 2 like 1)
- FLNB (filamin B)
- NDRG1 (N-myc downstream regulated 1)
- POTEF (POTE ankyrin domain family member F)
- GAPDH (glyceraldehyde-3-phosphate dehydrogenase)
- APLP2 (amyloid beta precursor like protein 2)
- UBA6 (ubiquitin like modifier activating enzyme 6)
- MUC17 (mucin 17, cell surface associated)
- EZR (ezrin)
- SPAG9 (sperm associated antigen 9)
- ERO1A (endoplasmic reticulum oxidoreductase 1 alpha)
- TSC22D2 (TSC22 domain family member 2)
- PCBP2 (poly(rC) binding protein 2)
- FAM107B (family with sequence similarity 107 member B)
- ADAM9 (ADAM metallopeptidase domain 9)
- RIOK3 (RIO kinase 3)
- PGK1 (phosphoglycerate kinase 1)
- RICTOR (RPTOR independent companion of MTOR complex 2)
- ITGA6 (integrin subunit alpha 6)
- PTMA (prothymosin alpha)
- PLEC (plectin)
- LDHA (lactate dehydrogenase A)
- ESYT2 (extended synaptotagmin 2)
- PABPC1 (poly(A) binding protein cytoplasmic 1)
- SPTBN1 (spectrin beta, non-erythrocytic 1)
- TPM3 (tropomyosin 3)
- RCOR1 (REST corepressor 1)
- DSCAM (DS cell adhesion molecule)
- EPS8 (EGFR pathway substrate 8, signaling adaptor)
- OGA (O-GlcNAcase)
- HNRNPA2B1 (heterogeneous nuclear ribonucleoprotein A2/B1)
- ATP2B4 (ATPase plasma membrane Ca2+ transporting 4)
- MYH9 (myosin heavy chain 9)
- ARHGAP42 (Rho GTPase activating protein 42)
- EGFR (epidermal growth factor receptor)
- HSP90B1 (heat shock protein 90 beta family member 1)
- DSPP (dentin sialophosphoprotein)
- GRB10 (growth factor receptor bound protein 10)
- HSP90AB1 (heat shock protein 90 alpha family class B member 1)
- YWHAZ (tyrosine 3-monooxygenase/tryptophan 5-monooxygenase activation protein zeta)
- CAPRIN2 (caprin family member 2)
- GPRC5A (G protein-coupled receptor class C group 5 member A)
- EEF1A1 (eukaryotic translation elongation factor 1 alpha 1)
- ITPRID2 (ITPR interacting domain containing 2)
- SLC2A1 (solute carrier family 2 member 1)
- AHNAK (AHNAK nucleoprotein)
- NFAT5 (nuclear factor of activated T cells 5)
- CD9 (CD9 molecule)
- PPP1R15A (protein phosphatase 1 regulatory subunit 15A)
- PKM (pyruvate kinase M1/2)
- ANXA2 (annexin A2)
- AKAP13 (A-kinase anchoring protein 13)
- ADAM17 (ADAM metallopeptidase domain 17)
- FAM13A (family with sequence similarity 13 member A)
- SF3B1 (splicing factor 3b subunit 1)
- CTNNA1 (catenin alpha 1)
- SUCO (SUN domain containing ossification factor)
- NCOR2 (nuclear receptor corepressor 2)
- NAB1 (NGFI-A binding protein 1)
- MED13L (mediator complex subunit 13L)
- MACF1 (microtubule actin crosslinking factor 1)
- FXR1 (FMR1 autosomal homolog 1)
- NCKAP1 (NCK associated protein 1)
- ZNF292 (zinc finger protein 292)
- EEF1G (eukaryotic translation elongation factor 1 gamma)
- BNIP3L (BCL2 interacting protein 3 like)
- SLK (STE20 like kinase)
- RBPJ (recombination signal binding protein for immunoglobulin kappa J region)
- UACA (uveal autoantigen with coiled-coil domains and ankyrin repeats)
- UBR5 (ubiquitin protein ligase E3 component n-recognin 5)
- LOC112694756 (uncharaterized LOC112694756)
- AKAP9 (A-kinase anchoring protein 9)
- PSD3 (pleckstrin and Sec7 domain containing 3)
- CRIM1 (cysteine rich transmembrane BMP regulator 1)
- VEZT (vezatin, adherens junctions transmembrane protein)
- NUP58 (nucleoporin 58)
- FAT1 (FAT atypical cadherin 1)
- INSIG2 (insulin induced gene 2)
- ANLN (anillin, actin binding protein)
- KCMF1 (potassium channel modulatory factor 1)
- HNRNPA1 (heterogeneous nuclear ribonucleoprotein A1)
- MBOAT2 (membrane bound glycerophospholipid O-acyltransferase 2)
- WAC (WW domain containing adaptor with coiled-coil)
- RNASE1 (ribonuclease A family member 1, pancreatic)
- LMTK2 (lemur tail kinase 2)
- CTBP2 (C-terminal binding protein 2)
- ARRDC3 (arrestin domain containing 3)
- CD47 (CD47 molecule)
- ACTR3 (actin related protein 3)
- SFTPA2 (surfactant protein A2)
- RUNX1 (RUNX family transcription factor 1)
- IGF2BP2 (insulin like growth factor 2 mRNA binding protein 2)
- FGD4 (FYVE, RhoGEF and PH domain containing 4)
- DSTN (destrin, actin depolymerizing factor)
- KCTD9 (potassium channel tetramerization domain containing 9)
- ACVR1 (activin A receptor type 1)
- CYP51A1 (cytochrome P450 family 51 subfamily A member 1)
- CCDC88A (coiled-coil and HOOK domain protein 88A)
- TRA2A (transformer 2 alpha homolog)
- ZEB1 (zinc finger E-box binding homeobox 1)

Decreased expression (100):
TMSB10, LAMB3, ARPC1B, SMURF1, TPT1, CD55, ARPC1A, F3, DHRS9, KLK10, SACK1A, RRBP1, RABGEF1, PRSS3, LAMC2, AKAP12, KLF6, DDX60L, RPS24, CLMP, FERMT1, ZMYND8, THSD4, PLAUR, MIDN,
RPL35A, VCL, RAB7A, SP100, ZSWIM6, PDE4D, CALM2, TPM4, THBD, RPS21, S100A4, STAT1, RESF1, RIGI, RPL34, PARP14, SERINC5, HMGA2, ZBTB20, SAMD9, PITPNC1, ATP2B1, TXNRD1, HSPA5, IFI16,
AK1, VCAN, NPSR1, ABTB3, ARFGEF2, NT5C2, CAP1, NFE2L2, HDAC9, TMSB4X, KCNK1, SLC20A1, IER3, EFNB2, ANTXR2, ARF1, ERGIC1, PTPRR, LMO7, NPC1, RSL1D1, GNAS, FUT8, MYL12A, CEACAM5,
SMC3, IMMP2L, SEMA4B, TRPC4AP, LARP4B, ZNFX1, COTL1, TGFA, SENP5, MAML2, RALY, INPP4B, LY6E, PLSCR1, DENND2C, AP3B1, CAB39, BRIP1, SPRY4, MAPK8, RASAL2, MX2, AHNAK2, RPL36A, CD63
